Organism: Homo sapiens
Source: Enrichr library LINCS L1000 Chem Pert
Set type: genes differentially expressed after treatment with a drug or compound
Resource: https://clue.io/

Up-regulated or higher (89):
AASS, ABCB9, ABCC1, ABCF2, ABR, ADCYAP1, AHCY, AKAP8L, AKAP9, ALG8, ALMS1, ANK1, ANKRD26, ANXA2P1, ANXA2P2, APBB2, APMAP, ASRGL1, ATP6V1E1, BICD1, BIN1, BSPRY, C2CD5, CAMK4, CAPN10,
CAPRIN1, CCL25, CCT6A, CCT8L2, CEP104, CFAP410, CFH, CHST5, COPS7B, COPS8, COQ8A, CTSS, CYLD, DCAF11, DENND2D, DENR, DICER1, DVL1, EI24, EPS8, ETV2, FAM234B, FZR1, H3-3B, HLA-DRA,
HMOX1, HSP90B1, HSPH1, ICA1, IGF2R, IGFALS, IGHM, IL6ST, ITGA8, KCNK5, KIRREL1, KLHL26, MAB21L1, MELK, MPP3, MPZL1, MSX1, MVB12B, NAP1L1, NPAS2, NPBWR2, NREP, PHGDH, PKLR, PKP3,
PMP22, PPP2R5D, PTK2B, REEP4, RFC5, RPA2, SMYD3, TAF6, TAX1BP1, TBC1D1, TFAP2A, TIMP3, TPI1, ZNF586

Down-regulated or lower (98):
ZNF83, ARL6IP4, DEPDC5, RFX5, CHD3, ETF1, GNAT1, EFCAB11, OPRM1, ADRB1, CAMK2A, CPNE6, CA6, ASAP3, NET1, DSP, FERMT1, RREB1, ZNF821, CLINT1, BNIP3L, DAP, ACAT1, DPP6, DOC2B,
ASF1B, HS3ST1, NRP2, NIPSNAP1, HADHB, LPGAT1, GATA3, CASP9, DNAJC24, BCR, ECD, TNFRSF4, DCTN5, GMFG, CDK1, OPLAH, UBR5, ATXN7L1, AOAH, SLC26A1, CA4, EPAS1, ELK4, AKAP13, TSR3,
ATP6V1D, CD68, HDAC6, COG7, MRPL19, LAMB4, LINC00588, CPNE1, HLA-DRA, ALX4, HSP90AB1, ATF4, CCN2, ETV6, CBFA2T2, AGFG2, ASMT, GYPB, PDHX, GFRA2, CTNND1, NCOA3, C2, UTP25, CACYBP,
CYP3A43, FAM13A, CCDC85C, SESN1, SMNDC1, DENND3, CDK6, DDR1, FHL1, TMT1A, XBP1, INAVA, NRAS, GNA11, HAND2, ARF1, GYG2, FBN1, FXYD5, DLX5, CDK10, ARAP2, TRIB1

Gene set: CPC006 U937 6H-BRD-K41859756-10.0
